Gene list: Bestatin_HS-578T
Species: Homo sapiens
Database: Harmonizome dataset Tahoe Therapeutics Tahoe 100M Perturbation Atlas
Description: Bestatin perturbation in HS-578T cell line (Tahoe Therapeutics)
Set type: drug perturbation
Association: gene-drug perturbation associations by differential expression of gene following drug perturbation
Measurement: gene expression by RNA-seq

Increased expression (100):
- CXCL8 (C-X-C motif chemokine ligand 8)
- MT2A (metallothionein 2A)
- KLF7 (KLF transcription factor 7)
- ARRDC3 (arrestin domain containing 3)
- HSP90AB1 (heat shock protein 90 alpha family class B member 1)
- HSP90AA1 (heat shock protein 90 alpha family class A member 1)
- MTSS1 (MTSS I-BAR domain containing 1)
- CSF1 (colony stimulating factor 1)
- MYO10 (myosin X)
- MYH9 (myosin heavy chain 9)
- CTNNB1 (catenin beta 1)
- NRIP1 (nuclear receptor interacting protein 1)
- RPS2 (ribosomal protein S2)
- APP (amyloid beta precursor protein)
- HIVEP2 (HIVEP zinc finger 2)
- HSPA8 (heat shock protein family A (Hsp70) member 8)
- JAG1 (jagged canonical Notch ligand 1)
- ERRFI1 (ERBB receptor feedback inhibitor 1)
- ST3GAL1 (ST3 beta-galactoside alpha-2,3-sialyltransferase 1)
- YWHAG (tyrosine 3-monooxygenase/tryptophan 5-monooxygenase activation protein gamma)
- SMAD3 (SMAD family member 3)
- ACTN1 (actinin alpha 1)
- CLIC4 (CLIC family member 4)
- ACTR3 (actin related protein 3)
- RPS4X (ribosomal protein S4 X-linked)
- RPS12 (ribosomal protein S12)
- STAT1 (signal transducer and activator of transcription 1)
- IFI6 (interferon alpha inducible protein 6)
- FLNA (filamin A)
- TRIO (trio Rho guanine nucleotide exchange factor)
- RASA2 (RAS p21 protein activator 2)
- PPFIBP1 (PPFIB scaffold protein 1)
- PRKDC (protein kinase, DNA-activated, catalytic subunit)
- GFPT2 (glutamine--fructose-6-phosphate transaminase 2)
- HAS2 (hyaluronan synthase 2)
- SDF4 (stromal cell derived factor 4)
- IRF1 (interferon regulatory factor 1)
- SPSB1 (splA/ryanodine receptor domain and SOCS box containing 1)
- EIF2AK2 (eukaryotic translation initiation factor 2 alpha kinase 2)
- YWHAQ (tyrosine 3-monooxygenase/tryptophan 5-monooxygenase activation protein theta)
- RNASEH2A (ribonuclease H2 subunit A)
- STAT3 (signal transducer and activator of transcription 3)
- RACK1 (receptor for activated C kinase 1)
- BIRC3 (baculoviral IAP repeat containing 3)
- CXCL3 (C-X-C motif chemokine ligand 3)
- NFKBIA (NFKB inhibitor alpha)
- PLOD2 (procollagen-lysine,2-oxoglutarate 5-dioxygenase 2)
- GPC6 (glypican 6)
- HMOX1 (heme oxygenase 1)
- ANGPTL4 (angiopoietin like 4)
- MSN (moesin)
- ADAM19 (ADAM metallopeptidase domain 19)
- TNS1 (tensin 1)
- H2AC6 (H2A clustered histone 6)
- SET (SET nuclear proto-oncogene)
- WWOX (WW domain containing oxidoreductase)
- RPL3 (ribosomal protein L3)
- FCHSD2 (FCH and double SH3 domains 2)
- RIPK4 (receptor interacting serine/threonine kinase 4)
- RELB (RELB proto-oncogene, NF-kB subunit)
- NAV2 (neuron navigator 2)
- TOP2A (DNA topoisomerase II alpha)
- SOX9 (SRY-box transcription factor 9)
- SLC25A51 (solute carrier family 25 member 51)
- CHSY1 (chondroitin sulfate synthase 1)
- NACA (nascent polypeptide associated complex subunit alpha)
- IFIT3 (interferon induced protein with tetratricopeptide repeats 3)
- PLEKHF2 (pleckstrin homology and FYVE domain containing 2)
- NFKB1 (nuclear factor kappa B subunit 1)
- NOTCH2 (notch receptor 2)
- TIMP1 (TIMP metallopeptidase inhibitor 1)
- GAPDH (glyceraldehyde-3-phosphate dehydrogenase)
- IRAK2 (interleukin 1 receptor associated kinase 2)
- YBX1 (Y-box binding protein 1)
- PARP8 (poly(ADP-ribose) polymerase family member 8)
- WNT5A (Wnt family member 5A)
- FAT1 (FAT atypical cadherin 1)
- RNF24 (ring finger protein 24)
- LAMB1 (laminin subunit beta 1)
- RPL23 (ribosomal protein L23)
- MX1 (MX dynamin like GTPase 1)
- NFAT5 (nuclear factor of activated T cells 5)
- LUC7L2 (LUC7 like 2, pre-mRNA splicing factor)
- ABTB2 (ankyrin repeat and BTB domain containing 2)
- NRP2 (neuropilin 2)
- SAMD9 (sterile alpha motif domain containing 9)
- SLC4A7 (solute carrier family 4 member 7)
- CCNL1 (cyclin L1)
- MX2 (MX dynamin like GTPase 2)
- RNF19B (ring finger protein 19B)
- ANXA5 (annexin A5)
- IFI44L (interferon induced protein 44 like)
- EZR (ezrin)
- SEPTIN9 (septin 9)
- RAB8B (RAB8B, member RAS oncogene family)
- SPATS2L (spermatogenesis associated serine rich 2 like)
- LPCAT1 (lysophosphatidylcholine acyltransferase 1)
- CTTNBP2NL (CTTNBP2 N-terminal like)
- EDIL3 (EGF like and discoidin domains 3)
- KHDRBS3 (KH RNA binding domain containing, signal transduction associated 3)

Decreased expression (100):
- FN1 (fibronectin 1)
- IGFBP3 (insulin like growth factor binding protein 3)
- HSPA5 (heat shock protein family A (Hsp70) member 5)
- HSP90B1 (heat shock protein 90 beta family member 1)
- VIM (vimentin)
- COL1A1 (collagen type I alpha 1 chain)
- TIMP3 (TIMP metallopeptidase inhibitor 3)
- COL1A2 (collagen type I alpha 2 chain)
- FBN1 (fibrillin 1)
- LOX (lysyl oxidase)
- COL6A3 (collagen type VI alpha 3 chain)
- SPARC (secreted protein acidic and cysteine rich)
- CANX (calnexin)
- PSD3 (pleckstrin and Sec7 domain containing 3)
- NDRG1 (N-myc downstream regulated 1)
- PABPC1 (poly(A) binding protein cytoplasmic 1)
- CDH13 (cadherin 13)
- DPYD (dihydropyrimidine dehydrogenase)
- LMAN1 (lectin, mannose binding 1)
- ADAMTS6 (ADAM metallopeptidase with thrombospondin type 1 motif 6)
- ZBTB20 (zinc finger and BTB domain containing 20)
- EXT1 (exostosin glycosyltransferase 1)
- TMSB10 (thymosin beta 10)
- TMEM158 (transmembrane protein 158)
- TGFBI (transforming growth factor beta induced)
- NKAIN3 (sodium/potassium transporting ATPase interacting 3)
- AHNAK (AHNAK nucleoprotein)
- GOLGA4 (golgin A4)
- PTMA (prothymosin alpha)
- TPM4 (tropomyosin 4)
- FTL (ferritin light chain)
- CAVIN1 (caveolae associated protein 1)
- P4HA2 (prolyl 4-hydroxylase subunit alpha 2)
- COL6A1 (collagen type VI alpha 1 chain)
- P4HB (prolyl 4-hydroxylase subunit beta)
- RRBP1 (ribosome binding protein 1)
- COL5A1 (collagen type V alpha 1 chain)
- UBR5 (ubiquitin protein ligase E3 component n-recognin 5)
- SEC61A1 (SEC61 translocon subunit alpha 1)
- F3 (coagulation factor III, tissue factor)
- TTC3 (tetratricopeptide repeat domain 3)
- SERPINE2 (serpin family E member 2)
- LIMS1 (LIM zinc finger domain containing 1)
- UBC (ubiquitin C)
- HDLBP (high density lipoprotein binding protein)
- SEMA5A (semaphorin 5A)
- CADM1 (cell adhesion molecule 1)
- IER3 (immediate early response 3)
- GBE1 (1,4-alpha-glucan branching enzyme 1)
- GOLGB1 (golgin B1)
- CALR (calreticulin)
- MTDH (metadherin)
- TM4SF1 (transmembrane 4 L six family member 1)
- TRPS1 (transcriptional repressor GATA binding 1)
- ZCCHC7 (zinc finger CCHC-type containing 7)
- WASF2 (WASP family member 2)
- GARS1 (glycyl-tRNA synthetase 1)
- ARFGAP3 (ARF GTPase activating protein 3)
- KCNMA1 (potassium calcium-activated channel subfamily M alpha 1)
- PGK1 (phosphoglycerate kinase 1)
- RAB2A (RAB2A, member RAS oncogene family)
- BNIP3L (BCL2 interacting protein 3 like)
- GFPT1 (glutamine--fructose-6-phosphate transaminase 1)
- ERO1A (endoplasmic reticulum oxidoreductase 1 alpha)
- SERPINE1 (serpin family E member 1)
- MARCKS (myristoylated alanine rich protein kinase C substrate)
- SLC38A2 (solute carrier family 38 member 2)
- SPDYA (speedy/RINGO cell cycle regulator family member A)
- TRAM1 (translocation associated membrane protein 1)
- PDE10A (phosphodiesterase 10A)
- RPL35A (ribosomal protein L35a)
- ASPH (aspartate beta-hydroxylase)
- KCTD9 (potassium channel tetramerization domain containing 9)
- PJA2 (praja ring finger ubiquitin ligase 2)
- VEGFA (vascular endothelial growth factor A)
- VDAC1 (voltage dependent anion channel 1)
- CA12 (carbonic anhydrase 12)
- GJA1 (gap junction protein alpha 1)
- IARS1 (isoleucyl-tRNA synthetase 1)
- H1-0 (H1.0 linker histone)
- ACTG1 (actin gamma 1)
- TFPI (tissue factor pathway inhibitor)
- DST (dystonin)
- SLC5A3 (solute carrier family 5 member 3)
- ABI3BP (ABI family member 3 binding protein)
- STC1 (stanniocalcin 1)
- ANKHD1 (ankyrin repeat and KH domain containing 1)
- MRPS6 (mitochondrial ribosomal protein S6)
- SKIC3 (SKI3 subunit of superkiller complex)
- CALD1 (caldesmon 1)
- AP3B1 (adaptor related protein complex 3 subunit beta 1)
- VCAN (versican)
- COL6A2 (collagen type VI alpha 2 chain)
- TMEM263 (transmembrane protein 263)
- SF3B2 (splicing factor 3b subunit 2)
- ADM (adrenomedullin)
- BBX (BBX high mobility group box domain containing)
- KDM3A (lysine demethylase 3A)
- YWHAZ (tyrosine 3-monooxygenase/tryptophan 5-monooxygenase activation protein zeta)
- DPYSL2 (dihydropyrimidinase like 2)
